Gene list: BRD-K12184916_NVP-BEZ235_MDAMB231_24_h_0.04_um
Species: Homo sapiens
Database: Harmonizome dataset LINCS L1000 CMAP Signatures of Differentially Expressed Genes for Small Molecules
Set type: small molecule perturbation
Association: gene-small molecule associations by differential expression of gene following small molecule perturbation
Measurement: gene expression by L1000 assay

Increased expression (53):
- SLC67A1 (solute carrier family 67 member 1)
- BHLHE41 (basic helix-loop-helix family member e41)
- FXYD2 (FXYD domain containing ion transport regulator 2)
- CTSA (cathepsin A)
- TM4SF1 (transmembrane 4 L six family member 1)
- SULT1C2 (sulfotransferase family 1C member 2)
- IGF2R (insulin like growth factor 2 receptor)
- LAMP2 (lysosome associated membrane protein 2)
- DEPTOR (DEP domain containing MTOR interacting protein)
- FOXO4 (forkhead box O4)
- PRSS8 (serine protease 8)
- PDGFC (platelet derived growth factor C)
- VAT1 (vesicle amine transport 1)
- EIF5A (eukaryotic translation initiation factor 5A)
- GPX4 (glutathione peroxidase 4)
- KRT19 (keratin 19)
- CTSH (cathepsin H)
- NEU1 (neuraminidase 1)
- ANXA4 (annexin A4)
- SLC16A6 (solute carrier family 16 member 6)
- RAP1GAP (RAP1 GTPase activating protein)
- MGLL (monoglyceride lipase)
- GNG11 (G protein subunit gamma 11)
- S100P (S100 calcium binding protein P)
- MLPH (melanophilin)
- ITPR3 (inositol 1,4,5-trisphosphate receptor type 3)
- TFPI2 (tissue factor pathway inhibitor 2)
- GRN (granulin precursor)
- CRISP3 (cysteine rich secretory protein 3)
- TPP1 (tripeptidyl peptidase 1)
- TNFRSF11B (TNF receptor superfamily member 11b)
- ORAI3 (ORAI calcium release-activated calcium modulator 3)
- IGBP1 (immunoglobulin binding protein 1)
- ANXA1 (annexin A1)
- LDOC1 (LDOC1 regulator of NFKB signaling)
- TRAPPC6A (trafficking protein particle complex subunit 6A)
- DHRS3 (dehydrogenase/reductase 3)
- PROS1 (protein S)
- CD55 (CD55 molecule (Cromer blood group))
- CGA (glycoprotein hormones, alpha polypeptide)
- KCNN4 (potassium calcium-activated channel subfamily N member 4)
- COL18A1 (collagen type XVIII alpha 1 chain)
- 1060P11.3
- SQSTM1 (sequestosome 1)
- SPINT1 (serine peptidase inhibitor, Kunitz type 1)
- MGAT4B (alpha-1,3-mannosyl-glycoprotein 4-beta-N-acetylglucosaminyltransferase B)
- ABCC3 (ATP binding cassette subfamily C member 3)
- MMP1 (matrix metallopeptidase 1)
- OXTR (oxytocin receptor)
- SLC16A4 (solute carrier family 16 member 4)
- TFPI (tissue factor pathway inhibitor)
- GNPDA1 (glucosamine-6-phosphate deaminase 1)
- ICAM1 (intercellular adhesion molecule 1)

Decreased expression (57):
ARPP19, ASPN, CALM1, CCND2, CDC20, CDC25A, CDC45, CDC6, CDC7, CENPU, DNAJC9, DSCC1, DTL, EPB41L3, FEN1, GINS1, GINS2, GSTM3, H2AX, H2AZ1, HMGB1, HMGB2, HSPH1, ICMT, KPNA2,
LMNB1, MCAM, MCM10, MCM3, MCM5, MCM6, MELK, MYBL1, MYBL2, MYCBP, NAT1, NELL2, PARP2, PCNA, PFKFB3, POLE2, PRKACB, RANBP1, REEP1, RFC3, RFC5, RRM1, RRM2, SCML1, SKP2,
SUB1, THAP12, TK1, TMPO, TUBG1, VRK1, ZWINT
